Organism: Homo sapiens
Source: Harmonizome dataset Tahoe Therapeutics Tahoe 100M Perturbation Atlas
Set type: drug perturbation
Association: gene-drug perturbation associations by differential expression of gene following drug perturbation
Measurement: gene expression by RNA-seq

Increased expression (100):
- HSP90AB1 (heat shock protein 90 alpha family class B member 1)
- MT2A (metallothionein 2A)
- DCBLD2 (discoidin, CUB and LCCL domain containing 2)
- STAT1 (signal transducer and activator of transcription 1)
- S100A10 (S100 calcium binding protein A10)
- HSP90AA1 (heat shock protein 90 alpha family class A member 1)
- TRIO (trio Rho guanine nucleotide exchange factor)
- IFIT3 (interferon induced protein with tetratricopeptide repeats 3)
- PALM2AKAP2 (PALM2 and AKAP2 fusion)
- CD44 (CD44 molecule (IN blood group))
- HSP90B1 (heat shock protein 90 beta family member 1)
- ASPH (aspartate beta-hydroxylase)
- PLOD2 (procollagen-lysine,2-oxoglutarate 5-dioxygenase 2)
- SAMD9 (sterile alpha motif domain containing 9)
- HNRNPA2B1 (heterogeneous nuclear ribonucleoprotein A2/B1)
- HSPA5 (heat shock protein family A (Hsp70) member 5)
- CDH13 (cadherin 13)
- CALM2 (calmodulin 2)
- HDAC9 (histone deacetylase 9)
- RHOBTB3 (Rho related BTB domain containing 3)
- CACNA2D3 (calcium voltage-gated channel auxiliary subunit alpha2delta 3)
- CENPF (centromere protein F)
- PARP14 (poly(ADP-ribose) polymerase family member 14)
- CDK6 (cyclin dependent kinase 6)
- LDHA (lactate dehydrogenase A)
- SP100 (SP100 nuclear body protein)
- ABL2 (ABL proto-oncogene 2, non-receptor tyrosine kinase)
- CRIM1 (cysteine rich transmembrane BMP regulator 1)
- SEPTIN7 (septin 7)
- EFNA5 (ephrin A5)
- MYOF (myoferlin)
- MACF1 (microtubule actin crosslinking factor 1)
- EXT1 (exostosin glycosyltransferase 1)
- TEAD1 (TEA domain transcription factor 1)
- YWHAZ (tyrosine 3-monooxygenase/tryptophan 5-monooxygenase activation protein zeta)
- PTPN14 (protein tyrosine phosphatase non-receptor type 14)
- PBX3 (PBX homeobox 3)
- RIGI (RNA sensor RIG-I)
- HIVEP2 (HIVEP zinc finger 2)
- ENO1 (enolase 1)
- ANKRD11 (ankyrin repeat domain 11)
- NEK7 (NIMA related kinase 7)
- TMSB4X (thymosin beta 4 X-linked)
- HS3ST3A1 (heparan sulfate-glucosamine 3-sulfotransferase 3A1)
- NUCKS1 (nuclear casein kinase and cyclin dependent kinase substrate 1)
- NPM1 (nucleophosmin 1)
- LRRFIP1 (LRR binding FLII interacting protein 1)
- IFITM3 (interferon induced transmembrane protein 3)
- EIF2AK2 (eukaryotic translation initiation factor 2 alpha kinase 2)
- TPM3 (tropomyosin 3)
- SIPA1L3 (signal induced proliferation associated 1 like 3)
- MPRIP (myosin phosphatase Rho interacting protein)
- PICALM (phosphatidylinositol binding clathrin assembly protein)
- DIAPH3 (diaphanous related formin 3)
- RRM2 (ribonucleotide reductase regulatory subunit M2)
- SPATS2L (spermatogenesis associated serine rich 2 like)
- LNPEP (leucyl and cystinyl aminopeptidase)
- MYH9 (myosin heavy chain 9)
- MBNL1 (muscleblind like splicing regulator 1)
- LHFPL2 (LHFPL tetraspan subfamily member 2)
- SPDL1 (spindle apparatus coiled-coil protein 1)
- ALCAM (activated leukocyte cell adhesion molecule)
- DSPP (dentin sialophosphoprotein)
- SMAD3 (SMAD family member 3)
- MKI67 (marker of proliferation Ki-67)
- MB21D2 (Mab-21 domain containing 2)
- SMC4 (structural maintenance of chromosomes 4)
- ANXA2 (annexin A2)
- KCNQ5 (potassium voltage-gated channel subfamily Q member 5)
- CAVIN1 (caveolae associated protein 1)
- VCL (vinculin)
- PMP22 (peripheral myelin protein 22)
- CTNNA1 (catenin alpha 1)
- PRKCE (protein kinase C epsilon)
- FNDC3B (fibronectin type III domain containing 3B)
- RPL23 (ribosomal protein L23)
- HSPD1 (heat shock protein family D (Hsp60) member 1)
- CANX (calnexin)
- XPO1 (exportin 1)
- BZW1 (basic leucine zipper and W2 domains 1)
- SPTBN1 (spectrin beta, non-erythrocytic 1)
- ANLN (anillin, actin binding protein)
- E2F7 (E2F transcription factor 7)
- LAMC1 (laminin subunit gamma 1)
- IFIH1 (interferon induced with helicase C domain 1)
- IL6ST (interleukin 6 cytokine family signal transducer)
- TLE4 (TLE family member 4, transcriptional corepressor)
- ZSWIM6 (zinc finger SWIM-type containing 6)
- TGFBR1 (transforming growth factor beta receptor 1)
- ITGA6 (integrin subunit alpha 6)
- XRCC5 (X-ray repair cross complementing 5)
- SET (SET nuclear proto-oncogene)
- PITPNC1 (phosphatidylinositol transfer protein cytoplasmic 1)
- DDX60L (DExD/H-box 60 like)
- AHNAK2 (AHNAK nucleoprotein 2)
- PRKDC (protein kinase, DNA-activated, catalytic subunit)
- BAZ1B (bromodomain adjacent to zinc finger domain 1B)
- LMO7 (LIM domain 7)
- MDM2 (MDM2 proto-oncogene)
- YWHAE (tyrosine 3-monooxygenase/tryptophan 5-monooxygenase activation protein epsilon)

Decreased expression (100):
- SPARC (secreted protein acidic and cysteine rich)
- IGFBP3 (insulin like growth factor binding protein 3)
- SERPINE1 (serpin family E member 1)
- LOX (lysyl oxidase)
- DLG1 (discs large MAGUK scaffold protein 1)
- ADAMTS6 (ADAM metallopeptidase with thrombospondin type 1 motif 6)
- NDRG1 (N-myc downstream regulated 1)
- PODXL (podocalyxin like)
- COL8A1 (collagen type VIII alpha 1 chain)
- FBN1 (fibrillin 1)
- LOXL2 (lysyl oxidase like 2)
- ZBTB20 (zinc finger and BTB domain containing 20)
- COL1A2 (collagen type I alpha 2 chain)
- VIM (vimentin)
- SOD2 (superoxide dismutase 2)
- SCD (stearoyl-CoA desaturase)
- COL5A1 (collagen type V alpha 1 chain)
- ARL15 (ARF like GTPase 15)
- TMSB10 (thymosin beta 10)
- PLAT (plasminogen activator, tissue type)
- SEMA5A (semaphorin 5A)
- MYADM (myeloid associated differentiation marker)
- MRPS6 (mitochondrial ribosomal protein S6)
- ZFP36L1 (ZFP36 like 1 zinc finger CCCH-type)
- P4HB (prolyl 4-hydroxylase subunit beta)
- KCNMA1 (potassium calcium-activated channel subfamily M alpha 1)
- ABCA1 (ATP binding cassette subfamily A member 1)
- TENM3 (teneurin transmembrane protein 3)
- SLC5A3 (solute carrier family 5 member 3)
- UBC (ubiquitin C)
- FRMD5 (FERM domain containing 5)
- P4HA2 (prolyl 4-hydroxylase subunit alpha 2)
- TTC3 (tetratricopeptide repeat domain 3)
- GARS1 (glycyl-tRNA synthetase 1)
- C1D (C1D nuclear receptor corepressor)
- RABGEF1 (RAB guanine nucleotide exchange factor 1)
- HLA-B (major histocompatibility complex, class I, B)
- FTH1 (ferritin heavy chain 1)
- ZC3HAV1 (zinc finger CCCH-type containing, antiviral 1)
- ENO2 (enolase 2)
- AUTS2 (activator of transcription and developmental regulator AUTS2)
- ITGA5 (integrin subunit alpha 5)
- PSD3 (pleckstrin and Sec7 domain containing 3)
- MARCKS (myristoylated alanine rich protein kinase C substrate)
- COL6A1 (collagen type VI alpha 1 chain)
- JAZF1 (JAZF zinc finger 1)
- SERPINE2 (serpin family E member 2)
- COL5A2 (collagen type V alpha 2 chain)
- GULP1 (GULP PTB domain containing engulfment adaptor 1)
- INSIG1 (insulin induced gene 1)
- VEGFA (vascular endothelial growth factor A)
- BIRC6 (baculoviral IAP repeat containing 6)
- FTL (ferritin light chain)
- ABI3BP (ABI family member 3 binding protein)
- NAV1 (neuron navigator 1)
- COPA (coat protein complex I subunit alpha)
- DPYSL3 (dihydropyrimidinase like 3)
- NBEAL1 (neurobeachin like 1)
- P4HA1 (prolyl 4-hydroxylase subunit alpha 1)
- MAP4 (microtubule associated protein 4)
- L1CAM (L1 cell adhesion molecule)
- TPST1 (tyrosylprotein sulfotransferase 1)
- NCOR2 (nuclear receptor corepressor 2)
- SLC7A5 (solute carrier family 7 member 5)
- LAMA5 (laminin subunit alpha 5)
- ACBD3 (acyl-CoA binding domain containing 3)
- FRMD4A (FERM domain containing 4A)
- TAGLN2 (transgelin 2)
- TAPBP (TAP binding protein)
- ZCCHC7 (zinc finger CCHC-type containing 7)
- VAT1 (vesicle amine transport 1)
- MEIS2 (Meis homeobox 2)
- GOLGA4 (golgin A4)
- ABCC4 (ATP binding cassette subfamily C member 4 (PEL blood group))
- HLA-A (major histocompatibility complex, class I, A)
- KDM5B (lysine demethylase 5B)
- COL6A2 (collagen type VI alpha 2 chain)
- GFPT1 (glutamine--fructose-6-phosphate transaminase 1)
- HDLBP (high density lipoprotein binding protein)
- APBB2 (amyloid beta precursor protein binding family B member 2)
- LMNA (lamin A/C)
- FAM114A1 (family with sequence similarity 114 member A1)
- ACLY (ATP citrate lyase)
- LINGO2 (leucine rich repeat and Ig domain containing 2)
- GOLGA2 (golgin A2)
- MTSS2 (MTSS I-BAR domain containing 2)
- EGFR (epidermal growth factor receptor)
- MTCL1 (microtubule crosslinking factor 1)
- GTF2IRD1 (GTF2I repeat domain containing 1)
- COL18A1 (collagen type XVIII alpha 1 chain)
- PEA15 (proliferation and apoptosis adaptor protein 15)
- BSG (basigin (Ok blood group))
- CMIP (c-Maf inducing protein)
- TIMP2 (TIMP metallopeptidase inhibitor 2)
- DIRAS3 (DIRAS family GTPase 3)
- LRRC49 (leucine rich repeat containing 49)
- RPS6KC1 (ribosomal protein S6 kinase C1)
- IARS1 (isoleucyl-tRNA synthetase 1)
- MAP1B (microtubule associated protein 1B)
- FBXL7 (F-box and leucine rich repeat protein 7)

Gene list: venetoclax_A-172
venetoclax perturbation in A-172 cell line (Tahoe Therapeutics)
